# Half-Life Decapping Dcp2 Shutoff GSE114781 1

Organism: Homo sapiens
Source: Enrichr library RNAseq Automatic GEO Signatures Human
Set type: genes differentially expressed between conditions of a GEO RNA-seq study

Up-regulated or higher (250):
ABHD18, AC000041.8, AC002398.9, AC005943.2, AC007192.4, AC011330.5, AC068533.7, AC098614.2, AC127070.1, ACMSD, ACVR1C, ADA2, ADAMTS8, AIFM2, AKAP5, AL031664.1, AL109927.1, ANG, ANKRD20A3P, AP003419.11, ARHGAP4, ASPRV1, ATP2C2, BLK, BNIP3P11,
BOLA2, BP-21264C1.1, BTBD19, C16orf86, C19orf73, C1RL, C5orf15, C7orf57, C8orf44-SGK3, CALHM5, CCDC38, CCDC85A, CCNI2, CEP164P1, CFAP92, CFAP97D1, CH17-296N19.1, CHAC2, CHRNB4, CLDND2, CLIC5, COL11A2, CORO7-PAM16, CSF3R, CTC-432M15.3,
CTD-2021K4.1, CTD-2116N17.1, CTD-2124B8.2, CTRL, DACH2, DBIL5P, DHX40P1, DLL3, DMGDH, DNAJC25-GNG10, DRAM1, DRC10, EEF1A1P19, EEF1A1P4, EGR3, EPDR1, EPHA3, EPS8L1, ERC2, EXTL1, FAM133A, FAM174A, FANCE, FBXO16, FGD3,
FKBP2, FRMD5, FRMPD1, GALNTL6, GAPDHP1, GARIN5A, GBP1, GCOM1, GNAO1, GNL3LP1, GPR78, GREM2, H2BC11, H2BC21, HERC2P5, HERC2P8, HES2, HMGN2P36, HNRNPA1P67, HNRNPA1P7, HNRNPCP2, HSP90AA2P, HSP90AA6P, HTRA4, IDNK,
IGFBP6, IKBIP, IL1RAPL1, INO80B-WBP1, ISCA1P1, JAK2, KIF12, KLF8, KLHDC1, KLRK1, LFNG, LHFPL6, LILRB1, LMBRD1, LMOD1, LOXL3, LPAL2, LRRC19, LRRC37A6P, LRRC9, LRRFIP1P1, LSM12P1, LSM7, LUZP2, MAGEF1,
MCMDC2, MEF2B, MEGF11, MICOS10-NBL1, MISFA, MKRN2OS, MOGAT3, MOSPD3, NAGS, NAP1L1P1, NCCRP1, NEUROD2, NFATC2, NOTCH4, NPM1P9, NT5C1A, NTN4, NTNG1, OBSCN-AS1, PAK5, PALM2AKAP2, PARP8, PCDHGA1, PCDHGA8, PCDHGC4,
PDGFB, PDLIM4, PIEZO2, PLEKHG4B, PLPPR1, PLPPR5, PM20D1, PMS2P5, POGLUT2, PPP2R2B, PRKCQ, PRR15L, PSMC1P1, PTGFR, PTHLH, PVALB, RAB43P1, RASA4CP, RDH5, RIMS1, RP11-1280N14.3, RP11-12J10.3, RP11-1305N21.3, RP11-1415C14.3, RP11-204M4.2,
RP11-231C18.3, RP11-23J9.6, RP11-278C7.1, RP11-435F13.2, RP11-512M8.5, RP11-529K1.3, RP11-561C5.4, RP11-562I5.1, RP11-61N20.3, RP11-651P23.4, RP11-729L2.2, RP11-777B9.5, RP11-894J14.5, RP11-977G19.10, RP4-706A16.3, RP5-850E9.3, RP5-864K19.6, RP9P, RPL12P38, RPL21P119, RPL23AP2, RPL36A-HNRNPH2, RPL7P42, RPL9P8, RPS10-NUDT3,
RPS4XP22, RPS7P10, RSPH10B, SERTAD4, SH3RF2, SHC4, SHISA3, SLC28A2, SLC39A10, SLC6A20, SLC6A4, SLC9A4, SLX1B, SMIM31, SMN1, SPC24, SPDYE10, SPINK9, SPTSSB, SRGAP2D, SUGT1P3, SYNPO2, TCEAL1, TCF23, TEKT3,
TEN1, TEX30, TFPT, TMC3, TMEM179B, TMEM209, TRAM1L1, TRBV26OR9-2, TRIM60P18, TRIR, ULK4P1, VN1R83P, VWA7, WDR88, YBX1P10, ZNF141, ZNF208, ZNF321P, ZNF602P, ZNF670-ZNF695, ZNF702P, ZNF709, ZNF815P, ZNG1C, ZNRF2

Down-regulated or lower (250):
AC004951.5, AC004985.12, AC007318.5, AC010547.9, AC012358.4, AC013264.1, AC068134.10, AC093642.5, ACP7, ADCY5, ADGRD2, AGAP12P, AGAP4, AKAP3, AKR7A3, ALG1L6P, AMBN, ANKRD20A19P, APOL1, ARL5C, ART5, ARVCF, ATP6V1G2, AVIL, BAK1,
BCL2L15, BEX5, BMS1P7, BORCS8-MEF2B, BST1, C4B, CABP7, CAMK2B, CBFA2T3, CBX3P2, CCDC116, CCDC200, CCDC30, CCDC73, CCT6A2P, CDIPTOSP, CFAP74, CH17-39B16.1, CHGB, CHKB-CPT1B, CHP2, CKLF-CMTM1, CLDN10, CLEC18A, CNKSR1,
CNTN5, COXFA4L3, CPN2, CRX, CRYM, CRYZP1, CSPG4P5, CTD-2010I16.1, CTD-2192J16.17, CTD-2547E10.6, CTD-3148I10.9, CUBN, CXCL12, CYCSP10, DCAF4L1, DCLK2, DENND6B, DGKD, DHX35, DLEC1, DLG2, DLX3, DNAAF19, DNAH2, DOC2B,
DPY19L2P2, DRC3, DUOX1, EDEM1, EFCAB12, ENO1P4, EPPK1, FA2H, FAM153B, FAM184B, FAR2P1, FBLN2, FERP1, FOXD4L1, FOXP3, FSBP, GADL1, GAL3ST4, GAPDHP62, GCNT3, GOLGA2P11, GPD1, GS1-259H13.13, GSTO2, H2BC20P,
H2BW2, HCLS1, HLA-DOB, HOGA1, HYAL1, IFI27, IGSF1, IL12RB1, IL12RB2, ISG15, ISG20, ITGAL, ITGB4, ITIH4, ITIH5, KCNE4, KCNH2, KCNIP2, KCNQ1, KIR3DX1, KLK14, LECT2, LEKR1, LILRA6, LSMEM1,
MAPK13, MGAT4C, MSR1, MST1L, MT1F, MT1X, MT2A, MTHFD2P1, MYOM1, NAV3, NBPF20, NCAN, NCKAP5, NELL1, NLRP14, NONOP2, NOSTRIN, NPIPB6, ONECUT3, OSBP2, OXCT2, P2RX2, PAK6, PAPLN, PARD6A,
PDE1A, PDZD2, PJVK, PLIN1, PMS2CL, POU2F2, PP2D1, PRDM7, PRODH, PROM2, PSMD5, PTGES3L-AARSD1, PYGM, QPCTL, RAG1, RANP1, RANP4, RAPGEF3, RGPD1, RNF224, RP11-10O17.1, RP11-1275J23.3, RP11-147I3.1, RP11-22B23.2, RP11-235E17.2,
RP11-242D8.2, RP11-309L24.4, RP11-327P2.7, RP11-365F18.6, RP11-403F21.4, RP11-426L16.10, RP11-432B6.3, RP11-446E24.4, RP11-50E11.2, RP11-514O12.4, RP11-554D14.4, RP11-566K19.5, RP11-573M3.3, RP11-62J1.3, RP11-756P10.3, RP11-762I7.5, RP11-949J7.8, RP13-104F24.3, RP13-512J5.1, RP3-382I10.7, RP5-1022E24.6, RPS16P9, RSPO3, RTL9, RUNDC3A,
SAXO5, SCNN1A, SCUBE2, SERP2, SH3GL1P3, SHANK3, SHLD2P3, SIK1, SLC27A6, SLC2A5, SLC6A1, SLCO6A1, SMG1P6, SPHK1, SPOCD1, SPP2, SPTB, SRXN1, STARD8, STX1B, SYT3, TBXAS1, TEN1-CDK3, TESPA1, TEX35,
TF, TLCD3B, TMC2, TMEM139, TMEM184A, TNK1, TPRXL, TRPM8, TSPAN10, TSPYL3, TTLL2, TUBA4A, TUBB1, TULP2, TXK, ULK4P2, UNC13A, UTS2B, VPS13D, ZBTB20, ZNF511-PRAP1, ZNF559-ZNF177, ZNF667, ZNF704, ZNF844

Study: GSE114781
